# CPC013 SKB 24H-s1040-10.0

Organism: Homo sapiens
Source: Enrichr library LINCS L1000 Chem Pert
Set type: genes differentially expressed after treatment with a drug or compound
Resource: https://clue.io/

Up-regulated or higher (41):
- GRID2 (glutamate ionotropic receptor delta type subunit 2)
- CCND2 (cyclin D2)
- ATP6V0C (ATPase H+ transporting V0 subunit c)
- CYP2J2 (cytochrome P450 family 2 subfamily J member 2)
- CTTN (cortactin)
- PRKAG2 (protein kinase AMP-activated non-catalytic subunit gamma 2)
- PSIP1 (PC4 and SRSF1 interacting protein 1)
- CPA4 (carboxypeptidase A4)
- RBM15B (RNA binding motif protein 15B)
- EPN2 (epsin 2)
- CALM1 (calmodulin 1)
- CAPRIN2 (caprin family member 2)
- ADAM10 (ADAM metallopeptidase domain 10)
- SIRT3 (sirtuin 3)
- HCRTR2 (hypocretin receptor 2)
- THAP11 (THAP domain containing 11)
- RPA2 (replication protein A2)
- CROCC (ciliary rootlet coiled-coil, rootletin)
- HDC (histidine decarboxylase)
- CRLF2 (cytokine receptor like factor 2)
- CYB5B (cytochrome b5 type B)
- SH3BP5 (SH3 domain binding protein 5)
- XPNPEP2 (X-prolyl aminopeptidase 2)
- UBQLN2 (ubiquilin 2)
- CD40 (CD40 molecule)
- ADK (adenosine kinase)
- ADIPOR2 (adiponectin receptor 2)
- MVB12B (multivesicular body subunit 12B)
- NPC1 (NPC intracellular cholesterol transporter 1)
- ASGR1 (asialoglycoprotein receptor 1)
- CCND1 (cyclin D1)
- SNCA (synuclein alpha)
- CCL25 (C-C motif chemokine ligand 25)
- GYG2 (glycogenin 2)
- RAB11FIP2 (RAB11 family interacting protein 2)
- RRP8 (ribosomal RNA processing 8)
- CLDN18 (claudin 18)
- GPD2 (glycerol-3-phosphate dehydrogenase 2)
- BCR (BCR activator of RhoGEF and GTPase)
- ADI1 (acireductone dioxygenase 1)
- ICMT (isoprenylcysteine carboxyl methyltransferase)

Down-regulated or lower (53):
ADO AJAP1 ALDH9A1 ALDOA ANK2 APRT ATP2B1 ATP6V0A1 ATP8B2 AURKA BATF CCDC81 CCL8 CCND2 CDC45 CHIC2 CHRD CLEC1B CLEC2B COX7A2 COX7B CR2 DNMT1 DSG2 EFCAB11
EPAS1 FUBP1 GBE1 HEG1 HTR3A IGHM LHCGR LILRB2 LONP2 MEAK7 NALF2 NAXD NOTCH1 NPHS1 NPHS2 NR2E3 NRIP2 NRIP3 NUDT21 ODR4 PKLR PMS2P5 POU4F3 PVALB PVR
SFRP1 TESK1 TMEM106C
